Gene set: luteolin-6658
Species: Homo sapiens
Database: Harmonizome dataset CMAP Signatures of Differentially Expressed Genes for Small Molecules
Set type: small molecule perturbation
Association: gene-small molecule associations by differential expression of gene following small molecule perturbation
Measurement: gene expression by microarray

Increased expression (99):
ACTG2, ADAM28, ADGRB2, ADPRH, AK2, AKR1C2, ANGEL2, APOLD1, ASPHD1, AURKC, BCL11B, BLTP3B, C8orf44, CACFD1, CES3, CFLAR, CRKL, CRY2, CSDC2, CYP2C9, DCAF1, DSCAM, DTNA, DYRK1A, EGR1,
EPB41L1, EPHB2, FGF1, FHL5, FLJ11292, GABRA4, GABRB2, GLRX3, HAP1, HCFC1, HNRNPD, HNRNPM, HPS1, IFNA16, INSL5, KCNAB1, KLHL22, KMT2A, LILRB3, LOC157562, LRRC37A3, LRRFIP1, MICOS10P1, MT3, MTMR7,
N4BP2L2, NBR2, NPVF, OGFR, OSBPL7, PAK3, PAX4, PDE3B, PGLYRP1, PPP1R17, PRDM2, PTAFR, RABGAP1, RBFOX1, RGS5, RIMS1, RPL13, RSPH14, SCARB1, SIGLEC6, SLA, SLC15A2, SLC16A4, SLC16A7, SOX30,
SPOCK2, SSTR5, TAAR5, TAF9B, TF, TJP3, TM4SF4, TMEM63A, TNFRSF25, TSPO2, TUBBP5, UCHL1, VPS53, WSB1, YIPF4, ZBED4, ZBTB43, ZFP2, ZFP36L1, ZNF264, ZNF287, ZNF384, ZNF652, ZNF778

Decreased expression (99):
ARHGEF26, SPHK1, NDP, TANC2, ADAMTSL3, C3orf52, RABGGTA, TUBA3C, CDC73, GPR87, ETNK2, ID3, TIAM1, RHOBTB1, RFTN1, OTULINL, HOXB9, SGK1, CHM, MMACHC, CABYR, SFMBT1, SLC29A2, ROR1, MAGEF1,
NINJ1, HLX, CPEB1, MANSC1, SNHG20, OTUB2, ZNF480, CD82, EPHA4, EOGT, CPA4, BRAF, INPP1, SAMD9, PPT2, ADAMTS3, CCN2, DRC4, WDR25, SLC9A2, TARS2, ZBTB10, FCHSD2, ADRB2, H2AC11,
TUBA4B, PGGT1B, CLIP4, BRIP1, CYP27A1, B4GALNT1, NME5, PARP3, PLK2, ERN2, TMEM121, POMT2, SELENOP, ZNF222, ZFHX3, NPY1R, DNAH7, CCN1, CDC42EP1, CIDEC, NR2C2, TRMT11, HDAC7, ARMCX5, OR7E47P,
CHST2, CD70, SLC20A2, P2RY2, XRCC3, NR3C2, PLCD1, HOXC6, MYO19, NAP1L3, RAB17, ZNF248, TIGD6, SYT1, CCRL2, DTX2, CD83, SETBP1, FBXO2, PAQR3, STARD3, MTA2, ZCWPW1, GRAMD2B
